# BRD-K58772419_AZD-6482_SKBR3_24_h_1.11_um

Organism: Homo sapiens
Source: Harmonizome dataset LINCS L1000 CMAP Signatures of Differentially Expressed Genes for Small Molecules
Set type: small molecule perturbation
Association: gene-small molecule associations by differential expression of gene following small molecule perturbation
Measurement: gene expression by L1000 assay

Increased expression (22):
HLA-DQA1, BASP1, SRGN, C7, GDF15, ADO, WNT5A, XIST, LAMP2, STAR, ENPP2, CADPS2, GAS1, EPAS1, GALNT7, MAP7, DSG2, WASHC4, TRIB2, DRAM1, TIMP1, ZDHHC11

Decreased expression (39):
- 1060P11.3
- ABCG1 (ATP binding cassette subfamily G member 1)
- AKR1B10 (aldo-keto reductase family 1 member B10)
- AKR1C1 (aldo-keto reductase family 1 member C1)
- AKR1C2 (aldo-keto reductase family 1 member C2)
- ASPN (asporin)
- BACE2 (beta-secretase 2)
- BCHE (butyrylcholinesterase)
- BTG3 (BTG anti-proliferation factor 3)
- CA12 (carbonic anhydrase 12)
- CEACAM1 (CEA cell adhesion molecule 1)
- CLEC2B (C-type lectin domain family 2 member B)
- COL6A1 (collagen type VI alpha 1 chain)
- DEFB1 (defensin beta 1)
- DMD (dystrophin)
- EDN3 (endothelin 3)
- EMP1 (epithelial membrane protein 1)
- EPHA3 (EPH receptor A3)
- FZD7 (frizzled class receptor 7)
- GPR88 (G protein-coupled receptor 88)
- H4C3 (H4 clustered histone 3)
- HLA-B (major histocompatibility complex, class I, B)
- HSD17B10 (hydroxysteroid 17-beta dehydrogenase 10)
- IGL (immunoglobulin lambda locus)
- JADE2 (jade family PHD finger 2)
- KRT6B (keratin 6B)
- LIMS1 (LIM zinc finger domain containing 1)
- LPL (lipoprotein lipase)
- MGP (matrix Gla protein)
- MMP7 (matrix metallopeptidase 7)
- MXRA5 (matrix remodeling associated 5)
- MYLK (myosin light chain kinase)
- NTRK2 (neurotrophic receptor tyrosine kinase 2)
- POSTN (periostin)
- SATB1 (SATB homeobox 1)
- SLC26A2 (solute carrier family 26 member 2)
- SLC26A3 (solute carrier family 26 member 3)
- SORL1 (sortilin related receptor 1)
- TPBG (trophoblast glycoprotein)
